AE-73-KX58_1uM
Homo sapiens, Harmonizome dataset NIBR DRUG-seq U2OS MoA Box Gene Expression Profiles

Dose=1uM, Lubiprostone, ClC-2 Channel Activators targeting CLCN2 (Novartis, 157920)

Link: https://pubchem.ncbi.nlm.nih.gov/compound/157920
Set type: drug perturbation
Association: gene-drug perturbation associations by differential expression of gene following drug perturbation
Measurement: gene expression by RNA-seq

Increased expression (11):
RPS14, NDUFB7, C19orf33, RPL18, LGALS1, RPS15, ZNF593, CCT7, COX5B, RPS3, COX8A
